Set: AB-63-OW35_1uM
Species: Homo sapiens
Database: Harmonizome dataset NIBR DRUG-seq U2OS MoA Box Gene Expression Profiles
Description: Dose=1uM, Ketanserin, 5-HT2 Antagonists targeting HTR2A (Novartis, 3822)
Link: https://pubchem.ncbi.nlm.nih.gov/compound/3822
Set type: drug perturbation
Association: gene-drug perturbation associations by differential expression of gene following drug perturbation
Measurement: gene expression by RNA-seq

Increased expression (7):
MYL6, SCNN1A, DDTL, THOC6, CD300LB, CLIC1, MANBAL
